Set: Canagliflozin (hemihydrate)_SW480
Species: Homo sapiens
Database: Harmonizome dataset Tahoe Therapeutics Tahoe 100M Perturbation Atlas
Description: Canagliflozin (hemihydrate) perturbation in SW480 cell line (Tahoe Therapeutics)
Set type: drug perturbation
Association: gene-drug perturbation associations by differential expression of gene following drug perturbation
Measurement: gene expression by RNA-seq

Increased expression (100):
- HSP90AB1 (heat shock protein 90 alpha family class B member 1)
- NFAT5 (nuclear factor of activated T cells 5)
- ESYT2 (extended synaptotagmin 2)
- DDIT4 (DNA damage inducible transcript 4)
- ITGA6 (integrin subunit alpha 6)
- GOLGA4 (golgin A4)
- PPFIBP1 (PPFIB scaffold protein 1)
- UBA6 (ubiquitin like modifier activating enzyme 6)
- MORF4L2 (mortality factor 4 like 2)
- TOP2A (DNA topoisomerase II alpha)
- PDGFA (platelet derived growth factor subunit A)
- ENO1 (enolase 1)
- VMP1 (vacuole membrane protein 1)
- KMT2E (lysine methyltransferase 2E (inactive))
- SLC2A3 (solute carrier family 2 member 3)
- RPS3 (ribosomal protein S3)
- P4HB (prolyl 4-hydroxylase subunit beta)
- RPS7 (ribosomal protein S7)
- TMF1 (TATA element modulatory factor 1)
- NUP58 (nucleoporin 58)
- KMT2C (lysine methyltransferase 2C)
- FTH1 (ferritin heavy chain 1)
- PCBP2 (poly(rC) binding protein 2)
- P4HA1 (prolyl 4-hydroxylase subunit alpha 1)
- CSDE1 (cold shock domain containing E1)
- SET (SET nuclear proto-oncogene)
- HMGB2 (high mobility group box 2)
- SRP54 (signal recognition particle 54)
- SRRM2 (serine/arginine repetitive matrix 2)
- RPS12 (ribosomal protein S12)
- KDM6A (lysine demethylase 6A)
- BNIP3L (BCL2 interacting protein 3 like)
- MSN (moesin)
- EIF2S2 (eukaryotic translation initiation factor 2 subunit beta)
- ETNK1 (ethanolamine kinase 1)
- AFDN (afadin, adherens junction formation factor)
- SRRM1 (serine and arginine repetitive matrix 1)
- ERRFI1 (ERBB receptor feedback inhibitor 1)
- KDM2A (lysine demethylase 2A)
- COPA (coat protein complex I subunit alpha)
- GPBP1 (GC-rich promoter binding protein 1)
- SEC31A (SEC31 homolog A, COPII component)
- ASAP2 (ArfGAP with SH3 domain, ankyrin repeat and PH domain 2)
- ZFP36L1 (ZFP36 like 1 zinc finger CCCH-type)
- USP34 (ubiquitin specific peptidase 34)
- BIRC6 (baculoviral IAP repeat containing 6)
- TMEM41B (transmembrane protein 41B)
- EEF2 (eukaryotic translation elongation factor 2)
- ABHD2 (abhydrolase domain containing 2, acylglycerol lipase)
- PNN (pinin, desmosome associated protein)
- SRSF11 (serine and arginine rich splicing factor 11)
- KTN1 (kinectin 1)
- GARS1 (glycyl-tRNA synthetase 1)
- SEPTIN2 (septin 2)
- SEC24A (SEC24 homolog A, COPII component)
- RAB6A (RAB6A, member RAS oncogene family)
- KRT18 (keratin 18)
- EZR (ezrin)
- PICALM (phosphatidylinositol binding clathrin assembly protein)
- GOLGA2 (golgin A2)
- ANP32B (acidic nuclear phosphoprotein 32 family member B)
- HNRNPDL (heterogeneous nuclear ribonucleoprotein D like)
- SPTBN1 (spectrin beta, non-erythrocytic 1)
- ADAM17 (ADAM metallopeptidase domain 17)
- ANXA2 (annexin A2)
- MKRN1 (makorin ring finger protein 1)
- PPP1R15A (protein phosphatase 1 regulatory subunit 15A)
- SLC2A1 (solute carrier family 2 member 1)
- TPP2 (tripeptidyl peptidase 2)
- SOX9 (SRY-box transcription factor 9)
- STARD4 (StAR related lipid transfer domain containing 4)
- PSME4 (proteasome activator subunit 4)
- AKAP9 (A-kinase anchoring protein 9)
- RPS2 (ribosomal protein S2)
- FXR1 (FMR1 autosomal homolog 1)
- ZFC3H1 (zinc finger C3H1-type containing)
- ACBD3 (acyl-CoA binding domain containing 3)
- TPM3 (tropomyosin 3)
- TPM4 (tropomyosin 4)
- CHD1 (chromodomain helicase DNA binding protein 1)
- BHLHE40 (basic helix-loop-helix family member e40)
- PGM3 (phosphoglucomutase 3)
- ITPRID2 (ITPR interacting domain containing 2)
- HYOU1 (hypoxia up-regulated 1)
- PPIG (peptidylprolyl isomerase G)
- DDIT3 (DNA damage inducible transcript 3)
- MXD1 (MAX dimerization protein 1)
- RIOK3 (RIO kinase 3)
- TNKS (tankyrase)
- PRAG1 (PEAK1 related, kinase-activating pseudokinase 1)
- OGT (O-linked N-acetylglucosamine (GlcNAc) transferase)
- SUCO (SUN domain containing ossification factor)
- JAG1 (jagged canonical Notch ligand 1)
- PRRC2C (proline rich coiled-coil 2C)
- RPL21 (ribosomal protein L21)
- ARIH1 (ariadne RBR E3 ubiquitin protein ligase 1)
- PIBF1 (progesterone immunomodulatory binding factor 1)
- ITSN2 (intersectin 2)
- ZNF292 (zinc finger protein 292)
- RPL18 (ribosomal protein L18)

Decreased expression (100):
GAPDH, RPL35A, NKD1, TPT1, ACTG1, ROBO2, NAV2, CCND1, PDE4D, WWOX, RPS6, RPLP1, HNRNPA2B1, RPS19, RPS23, RPS24, TMSB10, SYT1, ACTN4, AHNAK, SNTB1, IMMP2L, RPL23, PTMA, RPL34,
MT2A, RPL38, CDK6, RPS11, TNS3, DDX5, RPL32, SDK1, RAD51B, RPS15, RPS21, YWHAB, DEK, MYO1D, KRT8, RPLP2, CDH13, ADGRL2, S100A10, RPL8, ATXN1, SMYD3, FHIT, HMGB1, TAS2R14,
TMSB4X, CDK12, MYCBP2, RPS5, RUNX1, ASPH, MSI2, FUS, NOP56, GMDS, ZBTB20, RPS29, RPS27A, RERE, SLC5A3, ZMYND8, SMURF2, MAN1A1, RPS13, HDAC4, H3-3B, TCF12, RPL11, EXOC4, SYK,
ZNRF3, CHCHD2, RPL19, ITPR2, TUBB, SOX4, DDX17, AOPEP, IGF1R, UGGT2, IER3, DNAH14, LRMDA, TEAD1, RBMX, TRMT11, NPAS2, RPS10, ARID1B, RPL12, ANKRD10, SLC38A2, FAF1, HNRNPK, AGAP1
